Organism: Homo sapiens
Source: Enrichr library TF Perturbations Followed by Expression
Set type: genes differentially expressed after knockdown, knockout, mutation or overexpression of the named gene
Resource: http://www.ncbi.nlm.nih.gov/geo/

Up-regulated or higher (388):
ABCC4, ABHD2, ACAT1, ACO2, ACTB, ACTG1, ACTN4, ADAMTS14, AHCTF1, AK2, AKIRIN1, ALDOA, ANKHD1, ANKLE1, ANKRD11, ANKRD27, ANP32A, ANP32B, AP2M1, APLP1, APOE, ARHGAP33, ARHGAP4, ARHGDIA, ARPC3,
ASAH1, ASMTL, ATF6B, ATP13A2, ATP13A3, ATP1A1, ATP2A2, ATP5F1B, ATP5PO, BAG6, BCL2L1, BRD2, BSG, C1QBP, CALR, CAPN1, CAPNS1, CBFA2T3, CBS, CCND3, CCT6A, CD24, CD34, CD68, CD74,
CDC20, CDC37, CDK4, CEBPG, CELF2, CFL1, CHCHD2, CLCN4, CLCN7, CLIC1, CLTC, CNOT1, COA7, COLGALT1, CORO1C, COTL1, COX4I1, COX7C, CPT1A, CREB3L2, CREBBP, CSE1L, CSNK2B, CTDSP1, CTSD,
CYC1, DDOST, DDX24, DDX5, DHFR, DHTKD1, DHX15, DIAPH1, DKC1, DLD, DLEC1, DMTN, DNAJB1, DNAJC6, DYNC1LI2, EEF1D, EEF1G, EIF2S3, EIF3C, EIF3I, EIF3J, EIF3K, EIF4A1, EIF4G1, EIF4G2,
EIF5, EIF5A, EIF5B, ELOA, EMC1, EPHB4, EPN1, FARSA, FAU, FERMT3, FHL2, FKBP4, FTL, FURIN, G3BP1, GAPDH, GART, GATA2, GATAD2A, GMPR, GNAS, GPBP1L1, GPX1, GPX4, GSE1,
GSTP1, GTPBP4, H1-0, HBG2, HIPK2, HLA-DRA, HMGN1, HNRNPA2B1, HNRNPAB, HNRNPL, HNRNPM, HNRNPR, HNRNPU, HNRNPUL1, HSP90AA1, HSP90AB1, HSPA1A, HSPA1B, HSPA4, HSPA5, HSPA8, HSPA9, HSPH1, HYOU1, IARS1,
ILF3, IRAK1, ITGA2B, ITGB3, KCNK6, KIF5B, KMT2B, KMT2D, KPNB1, LAMTOR1, LDB2, LENG8, LONP1, LRPPRC, LSG1, LSM4, LYL1, MAN2A2, MAN2C1, MAPK12, MARCHF6, MAT2A, MAZ, MDC1, MFN2,
MFNG, MKI67, MLLT1, MRFAP1, MSN, MT-ATP6, MT-CO1, MT-CO3, MT-ND1, MTRNR2L12, MTRNR2L8, MTSS1, MYBBP1A, MYC, MYH9, NACA, NBEAL2, NDUFA13, NDUFB9, NDUFV1, NEO1, NFE2, NOLC1, NOP56, NOP58,
NPEPPS, NSMAF, NUCB1, NUCLEOLIN, NUMA1, NUP107, NUP62, NUP98, OSBPL6, P4HB, PA2G4, PABPC1, PANK3, PBX2P1, PCBP1, PCYT1A, PDCD11, PDHA1, PDIA3, PFAS, PFN1, PGAM4, PIEZO1, PKM, PLCXD1,
PLEC, PLEKHB2, PLEKHG4, PLIN2, PLXNC1, POFUT1, POLD2, PPM1G, PPP1R15A, PPP1R18, PPP6R1, PPRC1, PRKCB, PRKDC, PRMT1, PRMT5, PRPF19, PRPF8, PRR13, PRRC2A, PSMD8, PSMG1, PTBP1, PTGS1, PTMA,
PTPN11, PTPRC, PVR, PYCR1, RACK1, RAD23A, RANGAP1, RAVER1, RBM3, RBM38, RCC1, RHOA, RNASE3, RPL11, RPL14, RPL15, RPL18, RPL18A, RPL19, RPL26, RPL27, RPL27A, RPL28, RPL31, RPL32,
RPL35, RPL35A, RPL36, RPL41, RPL6, RPL7A, RPL8, RPLP0, RPLP1, RPLP2, RPS10, RPS11, RPS14, RPS15, RPS16, RPS17, RPS18, RPS19, RPS2, RPS21, RPS27, RPS28, RPS5, RPS7, RPS8,
RPSA, RUVBL2, SAE1, SEC61A1, SERBP1, SERF2, SERPINH1, SH3BGRL3, SH3PXD2B, SLC10A3, SLC1A5, SLC25A21, SLC25A37, SLC25A39, SLC25A6, SLC40A1, SLC43A3, SLC7A5, SNRNP200, SNRNP70, SNRPA, SON, SOS1, SPEN, SPNS1,
SPTBN1, SRMS, SRRM2, SRSF1, SRSF10, SRSF3, SRSF7, STAT5A, STIP1, STOM, STXBP5, SUGP2, SUPT16H, SYNCRIP, TACC3, TAGLN2, TAL1, TCP1, TES, TFRC, TIMM50, TLNRD1, TMBIM1, TNIK, TNPO2,
TOMM40, TOMM6, TOP1, TPX2, TRIM24, TRIM28, TRIM44, TTC7B, TTLL12, TUFM, U2AF2, UBA52, UBAP2L, UBB, UBE2S, UBTF, UNC5B, UROD, USF2, USP24, VARS1, VASP, VDAC2, VSIG2, WASF2,
WDR1, WDR62, XRCC6, YES1, YIF1B, YWHAB, YWHAG, ZMIZ1, ZMIZ2, ZNF207, ZNF592, ZNF609, ZYX

Down-regulated or lower (212):
ACAP1, ACAP2, ACSM3, ACTL6A, AHNAK, AKR1C1, AKR1C3, ANGPT2, ANP32E, AP1B1, APLP2, APOC1, ARHGDIB, ARHGEF6, ARL6IP1, ATF4, ATP2A3, B2M, BABAM1, BLTP3A, BTRC, CA1, CAB39, CALM2, CASP3,
CCNI, CCNY, CD164, CD4, CD44, CD52, CD55, CD82, CDC42SE2, CFH, CHAC1, CHD6, CMPK1, CNRIP1, COX6B1, CSDE1, CSF2RB, CTNNBL1, CTSH, DDIT4, DHCR24, DLGAP3, EEF1A1, EIF1, EIF2S2,
EIF3E, EIF4A2, EIF4B, EIF6, ETS2, FADS1, FADS2, FAM117A, FAM89A, FAR1, FDFT1, FDPS, FKBP1A, GLUL, GMFG, H3-3A, H3-3B, HBA1, HBA2, HBZ, HECA, HERPUD1, HINT1, HLA-A, HLA-B,
HLA-C, HLA-E, HMGB1, HMGCS1, HMGN2, HNRNPA1, HNRNPH1, HNRNPH3, HNRNPK, HOOK1, HPGD, HSP90B1, HSPG2, IDH1, IFITM1, IMPA1, IQGAP1, ITGAM, ITGB1, ITM2B, ITPRID2, JUP, KCTD10, KIT, LAPTM4B,
LAPTM5, LBR, LDHB, LGALS1, LGALS3BP, LMAN1, LMNB1, LY6E, LYZ, MACF1, MARCKSL1, MBNL1, MCFD2, MLC1, MLEC, MS4A3, MT-CO2, MT-CYB, MT-ND3, MT-ND4, MT-ND6, MTDH, MYB, MYO16, MYO1G,
NCF4, NRDC, NUCB2, PARP1, PCSK9, PDCD4, PDE4DIP, PECAM1, PFDN5, PHB2, PHF6, PLCH1, PLXND1, PNISR, POLR1D, PPIA, PPIF, PPP1R2, PRDX1, PRPF38B, PSAT1, PTP4A2, PTPRE, RAB14, RAB31,
RAB6B, RAD21, RBBP7, RBMX, RCOR1, RPL12, RPL13A, RPL3, RPL4, RPL7, RPS3A, RPS4Y1, S100A4, S100A6, SDCBP, SEC11A, SEPTIN6, SERPINB1, SHMT2, SLC18A2, SLC22A5, SLC7A11, SMOC2, SNX5, SOCS2,
SPINT2, SPTAN1, SRP72, SRPRA, SSR2, SSR3, STAT3, SULT1A4, TAB2, TANC1, TCEA1P2, TESPA1, TGM2, TIE1, TIMP3, TLN1, TMBIM6, TMSB10, TMSB4X, TNFSF10, TOMM20, TOP2A, TOP2B, TOX4, TP53INP1,
TPT1, TRIB2, TUBA1B, TUBB2A, TXNIP, TYROBP, UBASH3B, UBE2K, UBR4, VIM, YWHAE, ZPR1

Gene list: ZRSR2 SHRNA TF1 HUMAN GSE63816 RNASEQ
Study: GSE63816
